Gene list: tridihexethyl-3526
Species: Homo sapiens
Database: Harmonizome dataset CMAP Signatures of Differentially Expressed Genes for Small Molecules
Set type: small molecule perturbation
Association: gene-small molecule associations by differential expression of gene following small molecule perturbation
Measurement: gene expression by microarray

Increased expression (99):
A2M, ACACB, ADAM20, ADGRG1, AKAP7, ALCAM, ALS2CL, AP1S1, AP2B1, AP5Z1, ARHGAP19, ARHGAP33, ARHGAP4, ARVCF, ATP2A1, ATP6V1D, BAIAP2, BTK, C1orf54, CCDC28B, CD83, CDK18, CDON, CDR2L, CSTF2T,
CUL7, CUL9, DAZAP1, DBF4B, DMP1, DSCAM, DUSP6, ETNK2, FKBP10, FLJ22184, FXR2, FZD10, GLIPR1, GPR137, HAP1, HCFC1, HPX, HROB, IGHG1, IKZF4, IPO8, KATNB1, KCNIP1, KCNS1, KIF1C,
KMT2A, KPLCE, KRT9, LAPTM5, LRCH4, LTBP4, MAP2K5, MCAM, MDM4, MLANA, MLNR, MUC1, NCDN, NDOR1, NF2, NFKBIL1, NOTCH3, NPM3, OAS3, OR7A17, PBX2, PIP5K1A, PLA2G6, PLAUR, PLXNC1,
PPIL2, PPP2R1B, PRKAR1B, PTCRA, PXN, RAC3, RHBDD3, RIN3, RIPOR1, RNF208, RO60, SGSH, SLC25A44, ST8SIA3, TBKBP1, THEM6, TMEFF1, TMEM63A, TMPRSS4, TRIM3, VAMP1, VTCN1, ZNF304, ZNF783

Decreased expression (100):
ABHD18, ABI3BP, ADAM15, ALKBH4, APBB3, ARHGDIB, ATP6V0A4, BAG4, BAX, C10orf95, CCDC186, CPAP, CXCR2, DNAJC3, EIF2S3, EIF5A2, ERCC4, EXOC5, FAN1, FBXO31, FKBP5, FLT4, FUZ, GALK1, GATC,
GDAP1, GINS4, GLUD2, GNA13, GSTM2, GTF2H3, GTF2I, GTF3C5, GUSBP3, H1-3, H1-4, H2BC17, HELLS, HNRNPUL2, IFT22, INPP1, ITGA3, KCTD20, LHX6, LRIG2, LY6D, MAGOH, MBTD1, MED18, METTL16,
MFAP2, MICALL2, MITF, MPHOSPH8, MTNAP1, NPFFR1, NPIPB15, NPY5R, PARPBP, PDIA3, PLA2G3, PRPF39, PSENEN, QSER1, R3HCC1L, RANGRF, RUSC2, SCAI, SH3GLB2, SLC16A6, SMG1, SOWAHC, SPRYD7, SSR3, STX1A,
SYTL2, TENT5C, TIMM50, TIPRL, TLE5, TNFSF9, TRIM25, TRMT2B, TRPV1, TUBA3C, TXLNG, UBQLN4, UNC119, VASH2, WDR4, XPNPEP3, XRCC2, ZMAT5, ZNF37BP, ZNF428, ZNF480, ZNF586, ZNF652, ZNF675, ZNF91
